Organism: Mus musculus
Source: Enrichr library RNAseq Automatic GEO Signatures Mouse
Set type: genes differentially expressed between conditions of a GEO RNA-seq study

Up-regulated or higher (250):
Epb42, Bpgm, Rps15a-ps7, Sbk1, GM20388, Cd200, Aldh3b2, Ank1, Ms4a1, Wipi1, Esco2, Runx1t1, Zbtb32, Mgst3, Slc1a2, Calcrl, Phf8, Prr5, Marchf3, Glo1, Pkd1l1, Hadhb, Gpm6a, Lmo2, Sass6,
AK157302, Pyurf, AW822252, Gvin-ps4, Yipf4, Nadk2, Acp1, Ranbp10, Fbxo7, Snhg11, Nusap1, Nptxr, Fbxl16, Sh3yl1, Cenpq, Ccdc90b, Ypel3, Apol10a, Slc25a37, Eef1d, Hba-a1, Hemgn, Ube2c, Rab21, Lynx1,
Gch1, Gypa, Camsap1, Ubb-ps, Pdia4, Gm15989, Larp1b, Acsl1, Dcaf12, Hebp1, Fam171b, Cdk5rap1, Frg1, Dmtn, Slc25a21, Dclre1b, Ahdc1, Iglc1, AW011738, Mpp2, Atg12, Samd11, Fzr1, Pcx, Adcy1,
Lrrc8d, Eif5, Trim59, Slc16a10, Tspo2, Gm2541, Ube2f, Glcci1, Chchd10, Chst10, Pabpc1, Adnp, Hbb-y, Spta1, Atg4a, Hba-a2, Lrrc17, Cd36, Mylk3, Ca2, Ncoa7, Mrpl32, Rhd, Aplp1, Cript,
Mtfr1, Rnf20, Cdkl1, Add2, Zcchc18, Ift140, Crtc1, Trim10, Acp5, Aqp9, Sod2, Prnp, Dnaja4, Tspan7, Spib, Fmo1, Map1b, Hscb, Dcun1d1, Pigq, Dhrs11, Ttc33, Hbq1a, Ank, F930017D23Rik,
Rfx2, Gm4332, Hycc1, Cmc4, Wdr31, Cyp4b1-ps2, Rps27a-ps2, Sqstm1, Gimap7, Rnmt, Mzb1, Gabra1, Map4k5, Pck2, Paqr9, Rab3il1, Pabpc4, Tspan8, Ccs, Syp, Hba-ps4, Ube2s, Ucp2, Ccndbp1, Cirsr,
Ddit4, Psd3, Cpox, Cmas, Fcrla, Kif24, Acbd5, Mims2, Zbtb44, Mpc2, Sgip1, Uros, Ube2b, Ccdc71l, Cib3, Slc6a9, Vbp1, Sec23a, Dcaf6, Ell2, Gria2, Zfp526, Vopp1, Gm9949, Azin1,
Nt5c3, Iglv1, Slc3a2, Gm4034, Marchf5, Usp14, Camk2a, Cd79b, Map2, Dnajb6, Rpl10-ps3, Selenbp1, Dusp8, Apol11a, Isg20, Serinc1, Asns, Chac2, Sowaha, Cyp4b1, Sh3d19, Acmsd, Ubl4a, Hbq1b, Ifrd2,
Nsg2, Rsad2, Vangl1, Hpca, Kel, Nars1, Fhdc1, St8sia6, Snx15, Glrx5, Slc38a6, Pttg1, Zfand6, Pepd, Nxpe2, Ssbp3, Tab3, Tbcel, Txnl1, Gm9791, Fndc5, Gm10300, Tfdp2, Cbr1, Ccdc92b,
Mkrn1-ps1, Mettl28, Map1a, Usp15, Nfs1, Sppl2b, Snap25, Cxcr5, Cdc25b, Zfpm1, Specc1, Rad23a, Abhd4, Shank1, Eif3j2, Otud5, Brpf3, Fancd2, Ttr, Rab3gap1, Tubb3, Gm10273, Mpp1, Blvrb, Urod

Down-regulated or lower (250):
Cd300lf, Msrb1, Pglyrp1, GM14548, Map3k9, Arg2, Gbp2, Zfp36, Tyrobp, Il18bp, Mocos, Entpd1, Parp10, Hk3, Ltbr, Arrdc4, Apobr, Tob1, Il4ra, Txn1, Cdc14a, Vsir, Crispld2, Nod2, Ccr1,
C4b, Wfdc21, Lilrb4b, Itgam, Niban1, Tacstd2, Sbno2, Cxcl2, Lcn2, S100a6, Mxd1, Sqor, HIST1H2AP, Csrnp1, Slc38a12, Xdh, Ppp1r15b, Sipa1l2, Rictor, Junb, Cstdc4, Cpne2, Irf1, Cd14, Cebpd,
Chi3l1, Gyg1, Mgam, Mrgpra2b, Tmem268, Pygl, Mtus1, Timm23, Rara, Plaur, Ccrl2, Tbc1d23, Hdc, Fes, Ifnlr1, Tarm1, Nfil3, Pla2g7, Gm7331, Rnf149, Fos, Lmnb1, Ints6l, Notch1, Ly6c2,
Midn, Themis2, Pxn, Cebpb, Retnlg, Ccnl1, Selenon, C5ar1, Rasgrp4, Mapk13, Tcn2, Ddx60, Nlrc5, Camp, Asb7, S100a9, Gm5537, Bst1, Plin2, Mmp25, Mmp9, Clec4e, Ifitm6, Lilrb4a, Cfb,
Ankrd33b, Cdkn1a, Padi4, Clec7a, Fam20c, Atp11a, Pag1, Stfa3, Tirap, Pilra, Id1, Cers6, Sirpb1b, Nhsl2, Cpeb2, Hp, Ngp, Jaml, Il13ra1, S100a8, Klhl2, Dgat2, Wfdc17, Dhrs7, Rab31,
Nos2, Gm20605, Sema4a, Gbp8, Fcgr3, Pilrb1, Csf2ra, B4galt3, Kdm6b, Rab11fip1, Lgals3, Lrg1, Pbx1, Tlr6, Tnfaip2, Stat2, Coxfa4l3, Rgs2, Palm, Clec5a, Pde4b, Trem1, Sycp2, Trib1, Casp4,
Ly6g, Gm45140, Acp3, Pram1, Upp1, Crybg3, G0s2, Ager, Lima1, Ugt1a7c, Tlr2, Osm, Ifi204, Glipr1, Scnn1a, Nfkbiz, Hdac4, Ier3, Gm13167, Snai1, Fosb, Spi1, Hmgn2, Mmp8, Sirpb1a,
Oas2, Tcirg1, Mcemp1, Hrh2, Asprv1, Stfa2l1, Samd8, Itgb2l, Cpd, Hcar2, Cd177, Mrpl33, Il1r2, Irgm1, Tiparp, Trpm2, Ets2, Foxd4, Slpi, Arid3a, Dusp1, Ptp4a1, Ccl6, Cemip2, Il1rap,
Fnbp4, Sik1, Snx18, Trim30b, Mgst1, Fpr2, Cd33, Zbp1, Pstpip1, Dgat1, Slc16a3, Slfn4, Socs3, St3gal4, Fosl2, Lipg, Lrrc25, Fbxl5, Adam8, Celsr3, Bmx, Slc40a1, Fhip1b, Gm10521, Chil3,
Gcnt2, Kctd12, Ltf, Clec12a, Lpcat2, Ly6a2, Nlrp12, Ppp1r3b, Ifitm1, Gbp5, Vcan, Slc15a3, Rbm47, Pi16, Dnah14, Mefv, Ier2, Anxa1, C3, Csf3r, Il1b, Sem1, Cxcr2, Pira1, Il18rap

Set: Anti-Aging Ribes Meyeri Anthocyanins GSE141342 1
Study: GSE141342
